Set: CRCGN014_HEPG2_24H:O20
Species: Homo sapiens
Database: Harmonizome dataset Carcinogenome Chemical Perturbation Carcinogenicity Signatures
Description: 5,7-dichloro-4-(4-fluorophenoxy)quinoline 21.42 um perturbation at 24 h in HEPG2 (Carcinogenome)
Set type: small molecule perturbation
Association: gene-small molecule perturbation associations by differential expression of gene following small molecule perturbation
Measurement: gene expression by L1000 assay

Increased expression (57):
- CNPY3 (canopy FGF signaling regulator 3)
- STIMATE (STIM activating enhancer)
- INPP1 (inositol polyphosphate-1-phosphatase)
- C2CD2 (C2 calcium dependent domain containing 2)
- TXNRD1 (thioredoxin reductase 1)
- PPARG (peroxisome proliferator activated receptor gamma)
- SQOR (sulfide quinone oxidoreductase)
- PRKCQ (protein kinase C theta)
- TIMP2 (TIMP metallopeptidase inhibitor 2)
- UBQLN2 (ubiquilin 2)
- LCN2 (lipocalin 2)
- TRIB3 (tribbles pseudokinase 3)
- STX1A (syntaxin 1A)
- POLD4 (DNA polymerase delta 4, accessory subunit)
- GLRX (glutaredoxin)
- NPDC1 (neural proliferation, differentiation and control 1)
- SKIC8 (SKI8 subunit of superkiller complex)
- NANOS3 (nanos C2HC-type zinc finger 3)
- ZFP36 (ZFP36 zinc finger CCCH-type)
- RFNG (RFNG O-fucosylpeptide 3-beta-N-acetylglucosaminyltransferase)
- IKZF1 (IKAROS family zinc finger 1)
- CDC45 (cell division cycle 45)
- SLC35F2 (solute carrier family 35 member F2)
- NUCB2 (nucleobindin 2)
- LRP10 (LDL receptor related protein 10)
- IL4R (interleukin 4 receptor)
- SFTPB (surfactant protein B)
- EGR1 (early growth response 1)
- ABHD4 (abhydrolase domain containing 4, N-acyl phospholipase B)
- TOMM34 (translocase of outer mitochondrial membrane 34)
- MMP24-AS1-EDEM2 (MMP24-AS1-EDEM2 readthrough)
- CFLAR (CASP8 and FADD like apoptosis regulator)
- PRR15L (proline rich 15 like)
- KIFBP (kinesin family binding protein)
- MVP (major vault protein)
- UGDH (UDP-glucose 6-dehydrogenase)
- TRIB1 (tribbles pseudokinase 1)
- MFSD1 (major facilitator superfamily domain containing 1)
- YIPF3 (Yip1 domain family member 3)
- ABL1 (ABL proto-oncogene 1, non-receptor tyrosine kinase)
- CDPF1 (cysteine rich DPF motif domain containing 1)
- SQSTM1 (sequestosome 1)
- FOSL1 (FOS like 1, AP-1 transcription factor subunit)
- SHC1 (SHC adaptor protein 1)
- S100A13 (S100 calcium binding protein A13)
- FPGS (folylpolyglutamate synthase)
- CLPX (caseinolytic mitochondrial matrix peptidase chaperone subunit X)
- EIF4EBP1 (eukaryotic translation initiation factor 4E binding protein 1)
- TASL (TLR adaptor interacting with endolysosomal SLC15A4)
- DHRS7 (dehydrogenase/reductase 7)
- TM9SF3 (transmembrane 9 superfamily member 3)
- MAPK13 (mitogen-activated protein kinase 13)
- PSMD2 (proteasome 26S subunit ubiquitin receptor, non-ATPase 2)
- DNM1 (dynamin 1)
- CLEC11A (C-type lectin domain containing 11A)
- VAT1 (vesicle amine transport 1)
- ADGRE5 (adhesion G protein-coupled receptor E5)

Decreased expression (65):
- RPS4Y1 (ribosomal protein S4 Y-linked 1)
- ISOC1 (isochorismatase domain containing 1)
- CCNA2 (cyclin A2)
- NFKBIA (NFKB inhibitor alpha)
- CDC25B (cell division cycle 25B)
- FBXL12 (F-box and leucine rich repeat protein 12)
- LSM6 (LSM6 homolog, U6 small nuclear RNA and mRNA degradation associated)
- BIRC5 (baculoviral IAP repeat containing 5)
- MYBL2 (MYB proto-oncogene like 2)
- CDK1 (cyclin dependent kinase 1)
- MELK (maternal embryonic leucine zipper kinase)
- TCTN1 (tectonic family member 1)
- PLEKHJ1 (pleckstrin homology domain containing J1)
- AURKB (aurora kinase B)
- TOP2A (DNA topoisomerase II alpha)
- PSRC1 (proline and serine rich coiled-coil 1)
- SUV39H1 (SUV39H1 histone lysine methyltransferase)
- ST6GALNAC2 (ST6 N-acetylgalactosaminide alpha-2,6-sialyltransferase 2)
- CDC20 (cell division cycle 20)
- PECR (peroxisomal trans-2-enoyl-CoA reductase)
- IARS2 (isoleucyl-tRNA synthetase 2, mitochondrial)
- PLK1 (polo like kinase 1)
- HMGCR (3-hydroxy-3-methylglutaryl-CoA reductase)
- DDX3Y (DEAD-box helicase 3 Y-linked)
- YKT6 (YKT6 vesicular SNARE protein)
- UBE2C (ubiquitin conjugating enzyme E2 C)
- HADH (hydroxyacyl-CoA dehydrogenase)
- MRPS2 (mitochondrial ribosomal protein S2)
- VDAC1 (voltage dependent anion channel 1)
- NCAPD2 (non-SMC condensin I complex subunit D2)
- PGRMC1 (progesterone receptor membrane component 1)
- FGFR4 (fibroblast growth factor receptor 4)
- MYL9 (myosin light chain 9)
- LBR (lamin B receptor)
- ASF1B (anti-silencing function 1B histone chaperone)
- POLE2 (DNA polymerase epsilon 2, accessory subunit)
- PDZD2 (PDZ domain containing 2)
- HMGCS1 (3-hydroxy-3-methylglutaryl-CoA synthase 1)
- FDFT1 (farnesyl-diphosphate farnesyltransferase 1)
- SLC37A4 (solute carrier family 37 member 4)
- EGF (epidermal growth factor)
- TK1 (thymidine kinase 1)
- ACAA1 (acetyl-CoA acyltransferase 1)
- VRK1 (VRK serine/threonine kinase 1)
- HSPB1 (heat shock protein family B (small) member 1)
- POLR1A (RNA polymerase I subunit A)
- HAT1 (histone acetyltransferase 1)
- CHEK2 (checkpoint kinase 2)
- TOPORS (TOP1 binding arginine/serine rich protein, E3 ubiquitin ligase)
- DAG1 (dystroglycan 1)
- SOAT2 (sterol O-acyltransferase 2)
- RNF167 (ring finger protein 167)
- CCNB1 (cyclin B1)
- FBXO5 (F-box protein 5)
- ERCC6L (ERCC excision repair 6 like DNA helicase)
- DEPDC1 (DEP domain containing 1)
- WEE1 (WEE1 G2 checkpoint kinase)
- ITGB3BP (integrin subunit beta 3 binding protein)
- ICAM3 (intercellular adhesion molecule 3)
- HYOU1 (hypoxia up-regulated 1)
- BUB1B (BUB1 mitotic checkpoint serine/threonine kinase B)
- DIABLO (diablo IAP-binding mitochondrial protein)
- CDC6 (cell division cycle 6)
- SCD (stearoyl-CoA desaturase)
- LRIG1 (leucine rich repeats and immunoglobulin like domains 1)
